# CPC017 HT29 6H-tyrphostin 47-10.0

Organism: Homo sapiens
Source: Enrichr library LINCS L1000 Chem Pert
Set type: genes differentially expressed after treatment with a drug or compound
Resource: https://clue.io/

Up-regulated or higher (95):
AASS, ABAT, ABCA1, ABHD2, ACSBG1, AGRN, AHSA1, AKIRIN2-AS1, AKR1A1, AKR1B1, AKT3, ALDH3A1, ALDOB, ALG12, AMT, AMZ2, ANKRA2, ANKRD12, AP1M2, APBA1, APBB2, APEH, APOE, ARHGAP25, ARHGEF3,
ATG10, B3GALT1, BLTP1, BNC2, CACFD1, CAPZA2, CAV2, CCDC92, CCL19, CD81, CDC40, CDHR1, CEP97, CFH, CGGBP1, CHMP1B, CLDN7, CLN3, CMKLR1, CPNE6, CREB1, CTBP1, DDIT4, DICER1, DKK3,
DMWD, DNAI2, DPM2, EDEM3, EP300, EPHA3, EPOR, ERGIC3, ERLIN1, ESR1, ETHE1, FAM149B1, FN1, GJB5, GMCL1, HEBP1, HLF, HLTF, HNRNPH2, HOMER2, HSD17B11, HSP90B1, ICAM3, INTS3, INVS,
KCNQ3, KIF2C, LSM14A, LYRM1, MPIG6B, NALF2, NUSAP1, PMM2, POLD4, PTK2B, RBMX, RNF34, SH3BP5, SLC14A2, SMC1A, SYNGR3, TCERG1, TMEM267, TSPAN3, VAMP2

Down-regulated or lower (44):
- SLC30A10 (solute carrier family 30 member 10)
- ITGBL1 (integrin subunit beta like 1)
- LDHC (lactate dehydrogenase C)
- CSGALNACT2 (chondroitin sulfate N-acetylgalactosaminyltransferase 2)
- KAZN (kazrin, periplakin interacting protein)
- NMT1 (N-myristoyltransferase 1)
- BEX4 (brain expressed X-linked 4)
- H2BC8 (H2B clustered histone 8)
- CFLAR (CASP8 and FADD like apoptosis regulator)
- CYP2A7P1 (cytochrome P450 family 2 subfamily A member 7 pseudogene 1)
- L1CAM (L1 cell adhesion molecule)
- PLCB3 (phospholipase C beta 3)
- ZNF821 (zinc finger protein 821)
- CD27 (CD27 molecule)
- GUF1 (GTP binding elongation factor GUF1)
- COL4A3 (collagen type IV alpha 3 chain)
- GATA3 (GATA binding protein 3)
- ZNF83 (zinc finger protein 83)
- ASS1 (argininosuccinate synthase 1)
- ZNF79 (zinc finger protein 79)
- EPOR (erythropoietin receptor)
- SYNRG (synergin gamma)
- ANAPC5 (anaphase promoting complex subunit 5)
- PSMG1 (proteasome assembly chaperone 1)
- ZNHIT2 (zinc finger HIT-type containing 2)
- AKR1C1 (aldo-keto reductase family 1 member C1)
- ZNHIT6 (zinc finger HIT-type containing 6)
- ZNF768 (zinc finger protein 768)
- ANK1 (ankyrin 1)
- ZNF783 (zinc finger protein 783)
- EFCAB14 (EF-hand calcium binding domain 14)
- NUDT2 (nudix hydrolase 2)
- CDH2 (cadherin 2)
- CDKL3 (cyclin dependent kinase like 3)
- FERMT2 (FERM domain containing kindlin 2)
- ZNHIT3 (zinc finger HIT-type containing 3)
- ACO2 (aconitase 2)
- SUGCT (succinyl-CoA:glutarate-CoA transferase)
- PLSCR2 (phospholipid scramblase 2)
- ADK (adenosine kinase)
- DOCK9 (dedicator of cytokinesis 9)
- EYA2 (EYA transcriptional coactivator and phosphatase 2)
- GFPT1 (glutamine--fructose-6-phosphate transaminase 1)
- CTTN (cortactin)
